Organism: Homo sapiens
Source: Harmonizome dataset NIBR DRUG-seq U2OS MoA Box Gene Expression Profiles
Set type: drug perturbation
Association: gene-drug perturbation associations by differential expression of gene following drug perturbation
Measurement: gene expression by RNA-seq

Increased expression (14):
- RPS29 (ribosomal protein S29)
- LGALS1 (galectin 1)
- RPL18 (ribosomal protein L18)
- RPS3 (ribosomal protein S3)
- RPL36 (ribosomal protein L36)
- FAU (FAU ubiquitin like and ribosomal protein S30 fusion)
- RPS5 (ribosomal protein S5)
- COX5B (cytochrome c oxidase subunit 5B)
- LAMTOR4 (late endosomal/lysosomal adaptor, MAPK and MTOR activator 4)
- PHPT1 (phosphohistidine phosphatase 1)
- POLR2L (RNA polymerase II, I and III subunit L)
- ROMO1 (reactive oxygen species modulator 1)
- UBB (ubiquitin B)
- RPS15 (ribosomal protein S15)

Decreased expression (5):
- JDP2 (Jun dimerization protein 2)
- RBM15B (RNA binding motif protein 15B)
- ADORA2B (adenosine A2b receptor)
- EIF1 (eukaryotic translation initiation factor 1)
- ADGRD1 (adhesion G protein-coupled receptor D1)

Set: AD-70-DU18_10uM
Dose=10uM (Novartis)
